Organism: Homo sapiens
Source: Enrichr library HDSigDB Human 2021
Set type: gene signatures collected for Huntington's disease research
Resource: https://www.hdinhd.org/

Genes (716):
PTAFR, SLAMF8, MCM5, SPATA13, FERMT3, LSP1, ZBP1, ICAM1, DISC1, SP110, CASP5, FOS, CYSLTR1, PARVG, COTL1, ARHGAP24, TAGAP, LY86, TGFB1, GBP2, CASP1, RNF135, TREML4, CD300A, ENGASE,
ADRB2, FGL2, IKBKB, RGL3, TREM2, CD80, GABRR2, PSG7, MRC2, FCGR2C, MAF, SOCS1, ALOX5AP, CCDC88B, ARL5C, CYBA, ITGAX, PTGS1, IL1RN, ERP27, IGSF10, ANXA9, GPR65, RPGRIP1, ADAP2,
MX2, TYROBP, LIPC, CSF3R, SLC2A5, TLR7, CCL2, SP140L, LY96, ARRB2, PTPN6, RGS19, GIMAP1, PCED1B, LCP1, EPSTI1, CDKN2A, MKNK1, GBP5, RCSD1, TRIM6, GMIP, MS4A7, PARP4, CLDN7,
TMEM119, SLC18A1, XAF1, RAB20, TMEM71, CD300LB, GRHL3, PRKD3, RASAL3, TRAF3IP3, SPI1, CORO1A, GDPD3, AKNA, ZC3H12A, CSK, A2M, OTULINL, NOD1, GMFG, DENND1C, DDB2, CCR1, ADCY7, PSD4,
LAIR2, ZFP36L2, PLAUR, SERPINE1, SRGN, ENTPD1, SH3TC1, IL18, DDX43, MIR142, SUSD6, GAB3, PLAU, LAMP3, RASSF1, ALPK1, GRAP, TNFRSF1A, IL18BP, CEACAM1, PLXNB2, RIPK3, HAMP, ARID3A, SMAD6,
IL21R, GNGT2, ACRBP, CREB3L2, ANGPTL6, ARHGAP30, ARHGEF1, MEP1A, SNX20, SPNS3, ITGB2, GPR82, GRAPL, IKBIP, NUAK2, ARHGEF19, SLC11A1, DLEC1, HMOX1, HAAO, ARHGAP9, OSM, C1QC, PSG3, MYO9B,
FAM149A, XIRP1, PSG6, ABHD15, PLA2G4A, CD37, LRRC25, CXCR4, IL1A, COQ2, BLNK, CEBPA, SYK, NFAM1, BCL3, SH2B3, STAT6, FCGR2A, P2RY13, CALHM6, NCF1B, SLC2A9, RAB32, ENG, IL1R2,
SCAMP2, IL10RA, CD180, CLEC9A, RNASE6, SLC43A3, TLR6, FUOM, C5AR2, FZD2, DOK1, MYO7A, PIEZO1, MIS18BP1, PLCG2, ARHGAP25, GPR183, C3AR1, SOCS6, TMEM156, SPN, NLRC5, PLK3, NIBAN1, POU2F2,
FXYD5, RBM47, CNPY3, CD4, CMTM3, KCNK13, FCER1G, STAB1, P2RX1, NMI, IL13RA1, MFNG, RUMY3, TMEM150B, BIK, CEBPB, GIMAP5, CLIC1, GIMAP6, PTER, IL3RA, H2BC13, FOLR3, FOLR2, SLC37A2,
SLC16A3, LRG1, ARHGAP15, TMEM106A, STK10, H2AC8, FRRS1, STEAP3, HCAR3, UNC93B1, ARHGAP27, MSR1, SYNGR2, VNN1, CCL4L1, FGR, TMEM86A, NCKAP1L, ABI3, TNFSF14, MAN2B1, PCDH12, NAT1, TNFAIP8, CSF1R,
PLAC8, NCF1C, ELK3, VAMP8, IL16, CARD6, COL8A2, MYO1F, CCRL2, EFNA4, IRF5, TMEM176B, BIN2, TREML1, HFE, CEACAM5, LGALS9C, TBXAS1, IL27, PDGFB, LAIR1, FAM110A, TMEM176A, FCHSD1, CASP4,
CCDC73, ELF1, ZMYND15, SCARF1, MX1, BRCA2, ASGR2, THEMIS2, SH3BP2, TMEM37, FBP1, RNF213, ESR1, TNFRSF1B, SLC15A3, CXCR2, CRACR2A, CYBB, SLA, DUSP1, GCNT2, IFNGR1, NFATC1, PPP1R3B, TRPV2,
CLEC5A, SASH3, ITGB7, ATP2A3, PLD4, SLC8B1, VASP, RIN3, CX3CR1, KIFC1, AXL, CCL8, SP100, NCF2, CHRNE, BST2, PTPN7, RELT, CKLF, TMEM154, BTBD19, CD40, SLC17A9, LAT2, TLR1,
FYB1, MLKL, APBB1IP, ADGRE1, UBA7, CIDEB, MTHFD1L, NFKBID, CD300LF, TGFBR1, CXCL12, TRIB1, RHBDF2, PIK3CD, LTBP2, SERPINB9, HAVCR2, MILR1, C5AR1, SAT1, RHOH, CATIP, CASP8, LYN, PLCB2,
FCGR2B, TENT5A, SLC25A19, SP140, HK3, NCF1, CMKLR1, C9, CCL4, PIK3R5, TLR3, ITPRIPL2, NBEAL2, CD86, CD84, ARL11, BHLHE41, RGS10, VAV1, ZFP36L1, CD93, PTGER4, LAPTM5, PIK3AP1, B4GALT1,
STYXL2, TEP1, MOB3C, SPINT1, CEBPE, RAC2, PSG8, CYFIP1, NAT2, IL6, SAMSN1, RUMY2, DERL3, NOD2, MYCLP1, BCL2L12, DUOX2, FLI1, ATG16L2, TMCO4, CCL4L2, TMEM52B, ITPR2, RNF122, MICAL1,
HCST, IRAK3, ADGRG1, SCIMP, MMP2, CLEC2D, C1QA, FAM78A, PRICKLE3, MIR17, TFEC, COLGALT1, CAPNS2, TNFRSF12A, ACY3, RGS1, ARHGEF40, TOR4A, STING1, LPAR2, NRROS, APOBR, TNFRSF8, FMNL1, RASGRP4,
IGSF6, SYTL3, ANKRD44, S100A11, MAP3K14, BATF, C3, MMP14, IRAG2, KLHL6, MPEG1, SLC12A9, TRPV4, NFKB2, MAML3, FCGRT, RUNX2, CYTIP, PRKCH, CXCL16, IL18RAP, TNFAIP2, TIPE2, RCN3, TGIF2,
C1QB, IL15RA, FGD3, MYBPC3, SLC1A5, ARHGAP6, RUMY4, ENPP1, METTL27, ARHGAP22, SPP1, TMC6, LGALS9, TGFBI, SIGLEC6, CD74, CARD11, KCTD12, BAZ1A, IL2RG, IQGAP2, EHBP1L1, CEACAM6, PLXDC2, STXBP2,
PROX2, CEP55, PARP12, RUMY1, LPAR6, ILDR1, EBI3, NINJ1, CASS4, ARHGDIB, HK2, RUNX1, MFSD6L, SLC16A13, TLR5, TAL1, IKZF1, PARP9, GPR160, PSG9, BMP2K, SLC9A9, CEACAM7, CCL22, PTPN18,
PPP1R13L, CYTH4, TLE3, SRGAP2, NCF4, IL23A, INKA1, FAM111A, JAK3, CSF2RA, FHOD1, MRC1, LYL1, EIF4EBP1, TNFSF8, OLFML3, MLXIPL, NAGA, GNA15, CARD9, TGFBR2, P2RX4, ZC3H12D, PYCARD, DENND2D,
CTSC, GAL3ST4, MTHFD2, LGALS9B, CLEC7A, RREB1, TMIGD3, CTSS, TCIRG1, P3H2, TIFAB, MERTK, SMAGP, CD53, NLRC4, HHEX, ITGAM, AIM2, HCLS1, TNFAIP3, BMF, PRKCD, ARAP1, PNP, SNORD61,
PMAIP1, ITGA5, CHEK2, CD14, SLC29A3, DOK3, CCR2, MMP9, HCAR2, PRR15, PALD1, CMTM7, TRIM21, SUSD3, WNT5A, CAPG, DAB2, TBX19, NFKBIZ, PSG1, IRF8, SLC12A7, ZFP36, SQOR, OLFML2B,
ST6GAL1, RAB42, ASCL2, CD300C, LCP2, IFI30, LTBR, CD163, TMEM51, PLEK, LRRK1, ARHGAP4, GPR84, P2RY12, IL1B, LPCAT2, SHKBP1, DOCK2, OAS2, ABCB4, MYOF, SLCO2B1, HPGDS, CD68, OLR1,
MYBPH, APOC1, STAC3, ALOX5, PIM1, PPP1R15A, MAP3K8, ADAMTSL4, CDKN1A, PFKFB3, CTSH, KCNN4, TSPAN32, VASH1, PSTPIP1, PLVAP, NFATC2, SAMD9L, DENND3, CTSZ, CDK2, PARP14, CD302, RYR1, HLX,
CSF2RB, STAG3, S100A8, DOK2, UCP2, GRN, SELPLG, BATF3, UNC13D, CGAS, IRF1, RNF166, DOCK11, TRABD, DOCK8, BNC2, CCR5, PMEL, MYO1G, MYD88, PROCR, H2AC4, TNNI2, CD33, FGD2,
SYT6, GBGT1, ABCC4, SERPINF2, CD5L, LTC4S, CEBPD, TREML2, KYNU, CDCP1, LYVE1, MYCL, FES, ZFHX3, S100A9, LHFPL2, NPL, SIPA1, RAB3IL1, HCK, PIK3R6, GBP3, ST14, PSG4, ATP11C,
BTG2, CPED1, PATL2, GPR34, PILRB, SLC7A7, DTX3L, NEAT1, LOXL3, KCNK6, PARP10, ARPC1B, IL17RA, ADPRH, BTK, PRDM1, IL4I1, NABP1, REEP4, SAP25, ELF4, SFMBT2, DAPP1, ARID5A, ADPGK,
TMC8, DEF6, ITGB3, STAT5A, ST8SIA4, PIK3CG, FMNL3, NLRP3, GBP1, P2RY6, TLR2, CISH, WAS, ALDH3B1, HACD4, PYGL

Gene set: Genes Common In Human And Mouse Microglia PMID28671693
Study: PMID:28671693
